CRCGN012_HEPG2_24H:B19
Homo sapiens, Harmonizome dataset Carcinogenome Chemical Perturbation Carcinogenicity Signatures

4,4'-oxydianiline 40.4 um perturbation at 24 h in HEPG2 (Carcinogenome)

Set type: small molecule perturbation
Association: gene-small molecule perturbation associations by differential expression of gene following small molecule perturbation
Measurement: gene expression by L1000 assay

Increased expression (25):
- MYLK (myosin light chain kinase)
- NUDT9 (nudix hydrolase 9)
- ADRB2 (adrenoceptor beta 2)
- HOXA10 (homeobox A10)
- CIAO3 (cytosolic iron-sulfur assembly component 3)
- UBQLN2 (ubiquilin 2)
- STIMATE (STIM activating enhancer)
- STK10 (serine/threonine kinase 10)
- DYNLT3 (dynein light chain Tctex-type 3)
- NOL3 (nucleolar protein 3)
- CRTAP (cartilage associated protein)
- C2CD2 (C2 calcium dependent domain containing 2)
- MAMLD1 (mastermind like domain containing 1)
- MLLT11 (MLLT11 transcription factor 7 cofactor)
- ABCC5 (ATP binding cassette subfamily C member 5)
- VGLL4 (vestigial like family member 4)
- KIF14 (kinesin family member 14)
- VAV3 (vav guanine nucleotide exchange factor 3)
- NR1H2 (nuclear receptor subfamily 1 group H member 2)
- IKZF1 (IKAROS family zinc finger 1)
- CHMP6 (charged multivesicular body protein 6)
- PPARG (peroxisome proliferator activated receptor gamma)
- TLR4 (toll like receptor 4)
- HOXA10-HOXA9 (HOXA10-HOXA9 readthrough)
- WDTC1 (WD and tetratricopeptide repeats 1)

Decreased expression (23):
- IARS2 (isoleucyl-tRNA synthetase 2, mitochondrial)
- LDHD (lactate dehydrogenase D)
- TNFRSF21 (TNF receptor superfamily member 21)
- VAT1 (vesicle amine transport 1)
- ADI1 (acireductone dioxygenase 1)
- SCAND1 (SCAN domain containing 1)
- ZNF586 (zinc finger protein 586)
- DSG2 (desmoglein 2)
- SLC37A4 (solute carrier family 37 member 4)
- NT5DC2 (5'-nucleotidase domain containing 2)
- PCNA (proliferating cell nuclear antigen)
- HACD3 (3-hydroxyacyl-CoA dehydratase 3)
- CASP7 (caspase 7)
- NRIP1 (nuclear receptor interacting protein 1)
- SNX11 (sorting nexin 11)
- PCCB (propionyl-CoA carboxylase subunit beta)
- PGM1 (phosphoglucomutase 1)
- TCTN1 (tectonic family member 1)
- CHMP4B (charged multivesicular body protein 4B)
- SLC7A5 (solute carrier family 7 member 5)
- FGFR4 (fibroblast growth factor receptor 4)
- ARID5B (AT-rich interaction domain 5B)
- CXCL2 (C-X-C motif chemokine ligand 2)
